Rutin (trihydrate)_SK-MEL-2
Homo sapiens, Harmonizome dataset Tahoe Therapeutics Tahoe 100M Perturbation Atlas

Rutin (trihydrate) perturbation in SK-MEL-2 cell line (Tahoe Therapeutics)

Set type: drug perturbation
Association: gene-drug perturbation associations by differential expression of gene following drug perturbation
Measurement: gene expression by RNA-seq

Increased expression (100):
FNDC3B HSP90AB1 GBE1 LSAMP NRG3 MSI2 SLC39A11 MSN FLNA SPTBN1 SPAG9 CTNNA1 NLGN1 SEPTIN9 SERPINA3 PLEC HSP90AA1 SREBF2 SMG1 SETD5 RAD51B ZFAND3 MYH9 KMT2E DST
FMNL2 PFKFB4 FLNB NOTCH2 PTPN12 BBX DIP2C KMT2C AKT3 ENO1 ADAM17 HIVEP2 PTK2 TPM3 PTPRM PRELID2 NAV2 EGLN1 LINGO2 KLF7 SBF2 CABIN1 AGAP1 XPO1 CTTN
BHLHE40 OGA GALNT2 SOD2 SOX10 CLIP4 IGF2BP2 TFG HNRNPU MEF2A CHD1 CFAP20DC FHIP1A PCBP2 HELZ RPL3 PABPC1 FRMD4A CHST11 LDHA YEATS2 ZNF292 DIAPH1 CTBP2 CSDE1
TNIP1 HNRNPA1 CNIH3 IGFN1 NFE2L1 ANKRD11 PPFIBP1 LAMP2 GNAI3 TNNC1 HUWE1 LRMDA ANGPTL4 ESYT2 CD109 CTNNB1 ACTN4 ICAM1 DYNC1H1 HNRNPA2B1 FYN YWHAZ ATXN1 USP3 ABTB2

Decreased expression (100):
MT2A, FMN1, GAPDH, HSPA5, SERPINE2, RPS3, HSP90B1, RPLP1, FTL, ANKRD1, RPS6, ACTG1, TPT1, TM4SF1, VDAC1, MT1X, RPL35A, FRMD5, RASAL2, TMSB10, ABL2, PCNX4, ARL6IP1, EIF1, TP63,
RPL38, RPS8, RPLP2, RPL32, RPL34, RACK1, RPS13, MAP1LC3B, LINC02798, WNT2B, APOD, RPL12, DCBLD2, IL1RAPL1, RPL31, RPL5, TFPI2, HLA-B, RPS21, TPTEP2-CSNK1E, RPL37A, RSL1D1, ERBIN, IER3, BDP1,
EPG5, RPS29, TAF1D, CCND1, RBBP6, RPL36A, TXNRD1, SERPINE1, RPS24, DUSP6, RPL36, ASTN2, RPL9, DNAH14, GCC2, EGR1, RHOBTB3, BICD1, SSR3, LMAN1, NRXN3, RPL28, CDK6, TBCA, RPS19,
KLF6, GNL3, PNRC1, EIF2S2, WSB1, CD63, SMURF2, SCLT1, S100A9, FAM222B, FBXO32, YWHAB, ULK4, PRKACB, CD96, CMTM7, ANKRD28, CEMIP2, SNX24, TNPO1, ATXN2, FSTL5, PHACTR4, PTTG1, SKP1
